Gene list: BRD-K82731415_-666_A375_6.0_h_10.0_um
Species: Homo sapiens
Database: Harmonizome dataset LINCS L1000 CMAP Signatures of Differentially Expressed Genes for Small Molecules
Set type: small molecule perturbation
Association: gene-small molecule associations by differential expression of gene following small molecule perturbation
Measurement: gene expression by L1000 assay

Increased expression (16):
1060P11.3, ADGRG6, ARHGAP29, ARNT2, ATG3, CLIC4, CTBP2, CXCL11, FGF13, H2AC6, HBB, HTATIP2, KRT7, OPN3, SHB, SLC1A1

Decreased expression (11):
- FABP5 (fatty acid binding protein 5)
- FASN (fatty acid synthase)
- FOLR1 (folate receptor alpha)
- GAL (galanin and GMAP prepropeptide)
- IFITM1 (interferon induced transmembrane protein 1)
- IL13RA2 (interleukin 13 receptor subunit alpha 2)
- LPL (lipoprotein lipase)
- S100A2 (S100 calcium binding protein A2)
- SCD (stearoyl-CoA desaturase)
- TENT5A (terminal nucleotidyltransferase 5A)
- TF (transferrin)
